Sirtinol
Homo sapiens, Enrichr library LINCS L1000 Chem Pert Consensus Sigs

Set type: genes differentially expressed after treatment with a drug or compound
Resource: https://maayanlab.cloud/sigcom-lincs/#/Download

Up-regulated or higher (244):
ABAT, ABLIM1, ACKR3, ACVR1, ADIRF, ADM, AEBP1, AHCY, AKR1A1, ALDH1A1, ALDH1A2, ALG5, ALOX5, ANGPTL2, APOL1, AQP3, AREG, ARHGAP29, ARPP19, ASS1, ATF3, ATG3, ATP2A3, BDH2, BEX1,
BEX4, BTN3A3, CARHSP1, CAST, CAV1, CAV2, CCDC90B, CCND2, CD14, CD163, CD200, CD36, CD44, CD52, CD93, CD99, CEMIP, CEP57, CFB, CHAC1, CHMP4A, CHST15, CIAO3, CLEC2B, CLIC3,
CLIC4, COL10A1, COL11A1, COL15A1, COMMD3, COMP, COQ8A, COX7A1, CPE, CPVL, CRABP2, CREB3L2, CRIP1, CRIP2, CRK, CTSK, CYP26B1, DACT1, DCHS1, DDAH2, DFFB, DHRS2, DPYSL3, DUOX2, ECHDC3,
EFHD1, ELN, EMP1, ETV1, F13A1, F5, FABP4, FADS2, FANCI, FASN, FGL2, FKBP1B, FLT1, FN1, FST, FXR1, G0S2, GAS1, GAS6, GBP2, GCH1, GIMAP6, GLUL, GPX7, GTF2H5,
GTPBP8, HEBP1, HMGN3, HOXC6, HSD17B4, IGFBP5, IL1RN, ISLR, ITGA6, JAK1, JCAD, JUP, KDSR, KLF2, KLHDC2, KLK10, KRT7, KYAT3, L1TD1, LAMP3, LEF1, LHFPL6, LRRC15, LTB, LXN,
LYZ, MAFB, MEOX1, MGP, MMD, MMP12, MTA1, MXRA8, MYCN, MZB1, NAT9, NDN, NFATC1, NHERF1, NID2, NMB, NMI, NOTCH3, NPDC1, NQO2, NR2F6, NUP85, NYNRIN, OLFML2B, PCP4,
PEG3, PELI1, PERP, PGD, PI3, PIGP, PIP, PLA2G2A, PLAAT3, PLCXD1, PLIN2, PLPP1, PLSCR1, PLSCR4, PLVAP, PNN, POU2AF1, PRKACB, PRKCD, PSMB9, PTGER3, PTGIS, PTPN13, RANBP6, RARRES1,
RARRES2, RBPMS, REG1A, RGCC, RNF13, RPF1, RPS27L, RREB1, RRS1, RUVBL1, S100A10, S100A7, S100A8, S100A9, S100P, SCD, SEC31A, SELENOP, SEMA3F, SERPINB1, SERPINB5, SERPINB9, SERPINE2, SERPING1, SFRP4,
SLC35A5, SLC7A7, SMAD2, SMC1A, SPARCL1, SPINT2, ST18, ST6GAL1, STAT6, TAGLN, TAP1, TBC1D16, TBCA, TCF7L1, TFF1, THBS2, TIMP3, TKT, TM4SF4, TMEM135, TMEM176B, TMEM204, TRAPPC3, TRAPPC6A, TRIM29,
TRIM8, TSHR, TSPYL5, TUBB2A, UBE2C, UBE2E1, UBQLN2, USP48, VCAN, VWA1, VWF, WASHC3, WTAP, XBP1, YIF1A, YME1L1, ZBED2, ZNF423, ZSCAN18

Down-regulated or lower (249):
SNRPB, CSRP1, SLC26A2, AK1, GUCA2A, LCP1, POPDC3, DMD, LDOC1, PARP8, IFI44L, ATP8B4, TENM3, GPR65, SCN3B, GAP43, DEGS1, NELL2, NEK7, CDH10, TGFBR3, COL21A1, SMYD2, ADH1C, SLC4A4,
NOTCH2NLA, CST7, UGT2B17, SLC26A3, CEBPA, BCHE, ABCG2, MOXD1, NBPF10, CD177, SLC1A1, SCNN1B, MS4A3, ABCA8, TMEM255A, CD160, MT1E, CDC42EP3, TRIO, HP, PTN, APMAP, ITPR1, SST, NKG7,
CTSG, PRG2, XK, IFIT1, PHACTR1, AZU1, SLC39A8, FECH, DNAJB1, TRHDE, GAD1, SLC7A11, ATP2C2, PTPRO, MLC1, DUSP2, SCGB1A1, ETNPPL, GNLY, SLBP, ARL6IP5, ZEB2, PRKCA, HAUS3, CRYBG1,
KDM5D, ADORA2B, ZBTB18, AQP4, OGFRL1, PAK1, TPSAB1, UGT2B4, AHCYL2, TSPOAP1, MUC16, KLRC3, RELB, RRAD, STUB1, BAD, BAG3, ABCB1, CTNND2, WDR1, HOMER1, GRAMD1C, AQP8, PHLPP2, HAL,
PTX3, SLC22A4, CTH, PROCR, PHLPP1, QDPR, LRRC17, HAMP, RNASE2, CCK, NRXN1, CPM, KLRF1, CYP2A6, IL7R, IGF2BP3, PLEKHB1, CCL5, ENC1, SDS, TARP, FOXG1, LGALS3, DST, ATP8A1,
APOC2, AUTS2, NVL, EPHA4, NR1D2, NCS1, GHR, UGT2A3, NAV3, RCAN1, SUSD5, SI, FHOD3, LAMP2, RGS1, TPSB2, CNIH3, COPS7A, MT1M, CLDN8, ALOX5AP, COL4A5, SUV39H1, IL1R1, GABRB1,
KRAS, NPY, PRDX6, SELENBP1, MAGEB2, RNASE3, UBE2M, PAGE1, ESR1, CXCL14, C9, DEFA4, GPNMB, SLIT2, HPRT1, APLP2, STX1A, TPI1, MYC, MACF1, EFHD2, PADI2, PLXNA1, GLRB, ARG1,
SATB2, PLAT, RAP2A, BASP1, CCN3, SORL1, KIF1A, EIF1AY, PPP2R5E, PCOLCE2, BMP2, GLIPR1, TIGAR, KAT2B, PAEP, MICAL2, SPRY2, APOBEC3B, LAPTM4B, IL2RB, F8, GUCA2B, STK26, PRTN3, SNX7,
RGS4, THAP12, SLC25A37, TFPI2, SCGB2A1, PPP1R15A, FOSL2, MS4A12, GPR183, M6PR, HSPB3, SLC34A2, FEZ1, IL13RA2, PDE4D, PTPRZ1, INSL5, JMJD6, MBP, EDN3, NAV2, RAPGEF4, IRAK1, CAPN2, PLP1,
SLC15A2, ANK3, CTSW, ACSL4, HSPB8, TENT5A, ADGRA3, CHRNA1, TRAF3IP2, LPAR1, ZG16, RORA, FSD1, RPS4Y1, SLC44A4, DSTN, S100A11, LGALS1, RGS3, AKAP7, GEM, SACS, TAGLN2, SLC75A1
